# flunisolide

Organism: Homo sapiens
Source: DSigDB
Evidence: expression signature from Connectivity Map microarrays

Down in HL60 cells (2):
CCL2, IL1B

Up in HL60 cells (26):
- OLAH (oleoyl-ACP hydrolase)
- KLF9 (KLF transcription factor 9)
- DUSP1 (dual specificity phosphatase 1)
- CCL20 (C-C motif chemokine ligand 20)
- UPP1 (uridine phosphorylase 1)
- CD163 (CD163 molecule)
- THBS1 (thrombospondin 1)
- IL13RA1 (interleukin 13 receptor subunit alpha 1)
- DKK2 (dickkopf Wnt signaling pathway inhibitor 2)
- ACSL1 (acyl-CoA synthetase long chain family member 1)
- TMT1A (thiol methyltransferase 1A)
- SDC2 (syndecan 2)
- TSC22D3 (TSC22 domain family member 3)
- IL1R2 (interleukin 1 receptor type 2)
- ZBTB16 (zinc finger and BTB domain containing 16)
- SAMSN1 (SAM domain, SH3 domain and nuclear localization signals 1)
- FPR1 (formyl peptide receptor 1)
- RHOH (ras homolog family member H)
- FLT3 (fms related receptor tyrosine kinase 3)
- AREG (amphiregulin)
- PER1 (period circadian regulator 1)
- FKBP5 (FKBP prolyl isomerase 5)
- TPST1 (tyrosylprotein sulfotransferase 1)
- CSGALNACT1 (chondroitin sulfate N-acetylgalactosaminyltransferase 1)
- ADORA3 (adenosine A3 receptor)
- MAFB (MAF bZIP transcription factor B)

Up in MCF7 cells (1):
EMP1

Down in PC3 cells (11):
- MYO10 (myosin X)
- MAP4 (microtubule associated protein 4)
- SPEN (spen family transcriptional repressor)
- ENC1 (ectodermal-neural cortex 1)
- MET (MET proto-oncogene, receptor tyrosine kinase)
- WNK1 (WNK lysine deficient protein kinase 1)
- NFAT5 (nuclear factor of activated T cells 5)
- DDX17 (DEAD-box helicase 17)
- WASL (WASP like actin nucleation promoting factor)
- TMPO (thymopoietin)
- LINC00273 (long independently transcribed non-coding RNA 273)

Up in PC3 cells (9):
KRT6A, NNMT, SCNN1A, PLAT, DUSP1, SNAI2, NAV2, MT1M, PER1
